Organism: Homo sapiens
Source: Harmonizome dataset Tahoe Therapeutics Tahoe 100M Perturbation Atlas
Set type: drug perturbation
Association: gene-drug perturbation associations by differential expression of gene following drug perturbation
Measurement: gene expression by RNA-seq

Increased expression (100):
PEG10, ZNF292, TSC22D2, COL5A2, HDAC9, EEF2, ZEB2, CITED2, NCKAP1, ENAH, ANKRD33B, PABPC1, ANXA1, HSPD1, KMT2C, CDH10, USP25, DST, UACA, PPP1R12A, CENPF, RPS2, PUM1, IGF2BP3, SMG1,
SEMA3A, MED13L, ZNF608, NFAT5, ANK2, DOCK5, ITGAV, BMPR2, HSP90AB1, KMT2E, RHOH, FOXP2, PLPP1, DDAH1, SEMA3C, EIF4G2, RBM20, TENM3, FLNA, TLK1, SFPQ, RBMS3, MEIS2, PCDH18, MKLN1,
CFL2, RPS12, RAPGEF2, PPP4R1, PRPF8, CRY1, UPP1, PFN1, NCOA2, PRTG, MTF2, USP9X, PDGFC, SRRM2, PDS5B, STAG2, RAPH1, PTP4A2, USP3, NEK7, PUM2, UBE2D3, KLF7, ROCK2, NFIB,
MEF2C, TLK2, MACF1, TNFRSF19, USP53, NR2F1, SLK, MDFIC, YWHAZ, PREPL, NEBL, TPM3, PDIA3, GPC4, FAR1, SEMA3D, SET, FAT1, OSBPL9, RAD23B, TJP1, MAP4K4, UTRN, FOXJ3, CHD7

Decreased expression (100):
HSPA5, PTMA, VIM, AHNAK, HSP90B1, GAPDH, TMSB10, RPL19, RPS16, TPT1, MDK, NUCKS1, H1-0, HSP90AA1, CADM2, HMGB1, NOP58, BACH2, MAP4, ATP5F1B, ZFPM2, SETD5, RPL34, RPS6, TMSB4X,
RPS21, RPL35A, FTL, PSMA7, RPL31, EMP1, BRAF, CALM2, TOP2A, UBR5, RPS8, EIF1, DEK, RABGEF1, BRDT, KPNB1, GNAS, CAPZA1, SLC5A3, MYL12A, ZBTB20, ERC2, EAPP, RPS24, CD55,
PCLO, BIRC6, RPS25, RSF1, KHDRBS1, ANKIB1, RPL18, DCBLD2, RPS27A, BBX, ARID4B, IARS1, KIAA1958, CTNNA1, CANX, RPL36A, PRR11, SEC31A, STAU1, ZNF385D, PDIA4, YWHAE, HDLBP, ZNF609, SIPA1L3,
RPLP2, GPATCH8, ASTN2, EIF4G3, B2M, ARFGEF2, DPPA4, DNAJA1, SCFD1, RPL12, GOSR1, RHOA, INTS6, UBR4, RPS11, TPM4, GFPT1, NDRG1, THRAP3, RSL1D1, SGO2, RPL11, PPIB, S100A10, YWHAB

Set: Pexidartinib (hydrochloride)_NCI-H661
Pexidartinib (hydrochloride) perturbation in NCI-H661 cell line (Tahoe Therapeutics)
